RORA KO MOUSE GSE23736 CREEDSID GENE 1155
Mus musculus, Enrichr library TF Perturbations Followed by Expression

Study: GSE23736
Set type: genes differentially expressed after knockdown, knockout, mutation or overexpression of the named gene
Resource: http://www.ncbi.nlm.nih.gov/geo/

Up-regulated or higher (242):
Sncg, Dbi, Hexim1, Art3, Aoc3, Reep5, Mat2a, Rabac1, Gpat3, Agpat3, Aco2, Ppm1m, Atp5f1c, S100a1, Ndufb11, Aldh6a1, Pigt, Ephx2, Tmem134, Csrp2, Inmt, Acbd4, Pmm1, Prxl2a, Clca1,
Chchd10, Atp5pf, Zbtb4, Mgst1, Hoxa7, Dmrt2, Ndufa1, Mcrip2, Cox6c, Ndufb8, Hk2, Ndufs7, Rpl7a, Myl9, Pxmp2, Pgm2, Gsta3, Plin1, Anapc13, Uqcr11, Bnip3, Dhrs7, Rdm1, Ndufs5, Atp5f1e,
G0s2, Cfd, Selenbp1, Agt, Eif3g, Por, Rbp4, Gpx3, Cox8a, Man2a1, Mdh2, Acadvl, Rps12, Jund, Klf4, Penk, Thrsp, Park7, Paox, Aacs, Msln, Plin4, Dusp4, Dnajc5g, Atp5po,
Nat8l, Uqcc3, Sqor, Klf10, Mif4gd, Tagln, Ddx17, Uqcrh, mt-Co2, Rspo1, Cab39, Gbe1, Atp5mc3, Csad, Slc25a19, Ltbp4, Asns, Neat1, Mknk2, Hibch, Fgfrl1, Gstm1, Eif1, Idh3g, Ldhb,
Ivd, Fasn, Tmem43, Pacsin3, Mgst2, Rsrp1, Cox17, Klhl2, Cmbl, Coxfa4, Atp5pd, Cenpv, Fabp4, Pck1, Ndufa13, Chrdl1, Gstp1, Pygl, Arl4a, Fth1, Fcgrt, Apmap, Ndufv1, Etfa, Uck1,
Tkt, Cdkn2c, Aldh1a1, Pparg, Phyh, Slc25a4, Mpc1, Cavin2, Acta1, Echdc2, Adipor2, Rpl37a, Akap12, Rplp2, Eci2, Brd2, Scp2, Nenf, Rnpepl1, C2, Atf5, Plekhh3, Nbl1, Rps18, Mid1ip1,
Tspan12, Ndufb10, Pbxip1, Rps27, Srebf1, Cpt2, Apol6, Cs, Cdo1, Gpd1, Slc27a1, Phlda3, Mccc1, Amy1, Mrps34, Oxld1, Mrps16, Gpx1, Pink1, Cox5b, Pnpla2, Uqcrc2, Id3, Eci1, Slpi,
Ppa1, Cables1, Pdhb, Ech1, Phyhd1, Pnpla3, Rgcc, Chchd6, Hsd11b1, Lzts2, Cluh, Ndufa9, Tspo, Dcn, Bckdha, Ldlr, Ndrg1, Pcsk6, Gstm3, Sun2, Lpin1, Gadd45a, Barx1, Echs1, Id1,
C12ORF57, Atp5f1b, Grhpr, Adipoq, Il5, Gadd45g, Atp5f1d, Slc2a4, Ndufa5, Sult1a1, Pgrmc1, Timp4, Pex11a, Cidec, Gabarapl1, Ptprz1, Acot13, Apoe, Ndufa7, Cox4i1, Klf2, Chst1, Ndufb9, Nnat, Thbd,
Trub2, Cox6a1, Vps54, Eif4a2, Cyp2e1, Retn, Dtx2, Igfbp6, Sfxn1, Gsn, Htra3, Gale, Aatk, Crat, Clpp, Rhobtb1, Vegfb

Down-regulated or lower (292):
Adss1, Rpl10, Gys2, Sar1a, Ctsb, Prps1, Prelp, Capzb, H2bc14, Hmgn2, Ubc, Lamtor3, Daxx, Adgre5, Lamtor1, Spcs1, Ccl11, Col4a2, C3, P4hb, Sec61b, Clec10a, Degs1, Serpinf1, Ubd,
Mpeg1, H2bc4, Sec22b, Dbp, Col4a1, Mpp1, Clic1, Mmd, Gng11, Ahsa1, Gpc1, Pla1a, Psap, Anxa5, Actg1, Oxct1, Npr3, Vim, Selenof, C4b, Lep, Igfals, Tagln2, Clta, Evl,
Ctsd, Serping1, Erp29, Sdf2, Akr1a1, Ywhaq, Olfm1, Col5a2, Psmb10, Tmed9, Plin2, Cyb5b, Tapbp, Hp, Nme2, Col1a2, Mylk, Sdcbp, Mrps6, Arpc2, Tuba1a, Nnmt, Sec61g, Lgals3bp, Ppic,
Grn, Ptpra, Maged1, Vkorc1, Calm2, Ddit4, Tpi1, Lgmn, Hmox1, Col5a1, Nedd8, Pepd, Plpp3, Lum, Paqr9, Atp6v1f, Junb, Selenop, Ptgr1, Itgb5, Crip1, Cyba, Mogat2, Fn1, Pls3,
Adam8, Adgre1, Aldoa, Gng5, SERF1A, Slc25a10, Ran, Lrg1, Cd93, Lmna, Sqstm1, Ldha, Col6a1, Lpl, Naaa, Pgk1, Fbl, Psma1, Tubb6, Ctss, Ccl2, Igf1, Col1a1, Cd34, Cavin3,
Prxl2b, Ubb, Myo1g, Atp13a2, Tmed3, Rarres2, Hprt1, Tpt1, Hmga1, Npc2, Tuba4a, Map7d1, Ctsl, Sparc, Polr2g, Sub1, Col5a3, Ckap4, Timp3, Lmo4, Aldh3b1, Mfge8, Rpl17, Csf2ra, Cstb,
Tmed10, Stmn1, Sumo1, Metrnl, Prnp, Pcna, Pcolce2, Thyn1, Zyx, Sod2, Arpc1b, Pld3, Sem1, Timp2, Ctsz, Pfkfb4, Rer1, Fstl1, C1qc, SAA3P, Fhl1, Lctl, Angptl4, Pcbd1, Pomp,
Lpgat1, Pigs, Rnf11, Wdr1, Plekho1, S100a4, Crlf2, Dgat2, Tubb2a, Rpl6, Arhgap25, Dap, Cfb, Unc119, Gpt, Msrb1, Tspan17, Hexa, Ddr1, Mien1, Ctsh, Efhd2, C1qa, Fads3, Rheb,
Plbd1, Ehd4, Septin9, Tuba1b, Hilpda, Ighm, Ap1s1, Morf4l2, Palld, H2bc1, Rps8, Hebp1, Dok2, Nrros, Pgam1, Ly86, Orm2, Gyg1, Coro1a, Ccl8, Col3a1, Srgn, Hmgcs1, H2bc12, MT2A,
Arhgef38, Cd52, Ifngr1, Rpl22l1, Bcar3, Emp3, Itm2b, Crip2, S100a11, Mxra8, Serpinh1, Pgd, H3f3a, Ramp2, Cd63, Rab29, Gsto1, Dctn3, Lars2, Dazap2, Mrap, Gamt, S100a6, Sh3bgrl3, Mest,
Ebp, Orm1, Cst3, Tpm4, Trem2, Hfe, Rhoc, Nptn, Anxa2, Tyrobp, Capg, Mtarc1, Tmsb4x, Cd74, Sri, Lgals3, Serf2, Anxa1, Tdrd7, Rps27l, Scpep1, Ercc3, Postn, Cfp, Cotl1,
Ywhah, Tuba1c, Hspa5, Hspa8, Lamp1, Actr3, LILRB1, Lbp, Serinc1, F13a1, Lamc1, Alox5ap, Carhsp1, Aldh1l1, Lrpap1, S100a10, Blnk
